Gene list: Terra Lncrna Epithelial-To-Mesenchymal Transition GSE97110 1
Species: Mus musculus
Database: Enrichr library RNAseq Automatic GEO Signatures Mouse
Study: GSE97110
Set type: genes differentially expressed between conditions of a GEO RNA-seq study

Up-regulated or higher (250):
Tgm2, Gm28041, Tmc3, Kiz, Fkbp11, Rpl19-ps9, Mturn, Bmp2, Omd, Samd9l, Casp1, Dalrd3, Prss36, Dhrs3, Arsg, Ehhadh, Hdac11, Gata6, Arid5b, Tbc1d32, Hint3, Otx1, Renbp, Scn3a, Gm43096,
Dop1b, Ugt1a2, Enkur, Ifih1, Rasgef1a, Zfp704, Mettl4-ps1, Smim10l1, Zfp455, Echdc3, Txnip, Pde4c, Tmem205, Arhgap24, Tnfrsf9, Gm18284, Zfp229, Il18, Ccdc92b, Ablim1, Gpr160, Clec2d, Tpcn2, Zfp40, Fam110b,
Caps2, CAAA01180111.1, Glo1-ps, Gm7558, Dnajc28, Ccdc91, Ark2c, Gm7381, Gm38393, Orai3, Spa17, Cxxc4, Gm10356, Il7, Emc9, Il5ra, Zfp820, Gvin2, Guca1b, Pou3f2, Vill, Prrt3, Pyroxd2, Slc7a7, Rnase4,
Aph1c, 1600014C10Rik, Rpl36a-ps1, Slc35f5, Gm11604, Hoxb3, Ctbs, BC064078, Tgtp1, Gca, Ralgds, Ankrd6, Tgoln1, Adamts1, Mindy2, Lrtm2, Upk1b, Mia2, Fah, Capn5, Gm14325, Ssc4d, Ppp1r26, Peli3, Gm6863,
Mrgprf, Ces2d-ps, Zfand1, Cdon, Aox1, Gm10300, Styxl1, Hexb, Sft2d2, Stard9, Tasl2, Mr1, Hexa, Rnf227, Cpq, Rnf130, Zfp518b, Gm14434, Pdcd4, Snx32, Gm6136, Akap7, Stag3, Grcc10, Hdac5,
Armcx1, Gm9496, Rnf13, Gm15374, Aldh3b1, GM9747, Glod4, Slc52a3, Cryz, Gm14406, Gm10075, Pcmtd2, Gm10297, Crebrf, Gm29610, Eid1, Dock10, Gm8775, Zfp1009, Cat, Slc17a4, Thra, Hspd1-ps4, Golph3l, Parm1,
Etfrf1, Gm11953, Zfp973, Txndc16, Sp6, Duox2, Gbp2b, Gm13772, Asah2, Aldh6a1, Rgs7, Zcwpw1, Spaca7b, Tsc22d3, Cc2d2a, Gm4835, Agtrap, Gm11975, AW549877, Dbp, Manba, Gm6749, Gsap, Cntln, Dpy19l3,
Mro, Gm13669, Rora, Ccdc148, H2-T11-ps, Gm9797, Pamr1, Gm12057, Rab3d, Trim68, Ypel2, Amd-ps3, Krcc1, Srr, Kpna2rt, Ctso, Veph1, Pdk2, Lmo4, Gm20521, Slc40a1, Serpina7, Rps8-ps1, Crppa, Trim30a,
Rab40b, Gm10156, Nkx2-3, Unc5c, Cd55, Foxa1, Amt, Rpl17-ps10, Scamp1, Mfap3l, Ms4a6b, Pigp, Gm8566, Rpl17-ps8, Pak3, Gm28438, Ift81, Csad, Efemp1, Ccdc181, Stap2, Gprc5b, Spon2, Gm7536, Izumo4,
4930431P19Rik, Chmp4c, H3f3c, Gm29394, 2010315B03Rik, Igflr1, Tcp11x2, Bcl2, Lmbrd1, Tinag, Amdhd2, Slc60a2-ps2, H2-Q10, Vldlr, Coq8a, Nbr1, Ttc41, Gm6311, Rab28, Rnls, Nfkbid, Iyd, Gbp2, Phf11a, Aktip

Down-regulated or lower (250):
1700020L13Rik 4930590J08Rik 4933412A08Rik Abca8b Abhd12b Adat3 Adnp Aif1l Ak4 Akr1b1 Aldh1a3 Alpk2 Alpl Apom Arid1a Axdnd1 Bcat1 Bche Bloc1s2-ps Bok Btnl12 C4b Cacna1b Cbln1 Ccdc149
Cd160 Cd38 Cdc34 Cdc50c Cdh24 Cdhr1 Cdk5rap2 Prn Cited1 Colec12 Cpsf4 Crip2 Cx3cr1 Cyba Ddi2 Def6 Dhcr24 Dok7 Ecscr Eda2r Eif4ebp3 Eif6 Elp1 Eomes Ep400
Epcam Erh Erhrt-ps Fabp5 Fasn Flt4 Fndc4 Ftl1 Ftl1-ps1 Fyb1 Gas6 Gemin4 Gja1 Gm10110 Gm10240 Gm10306 Gm11557 Gm12174 Gm12182 Gm12335 Gm12346 Gm12712 Gm13370 Gm14150 Gm14288
Gm14292 Gm14388 Gm14444 Gm15583 Gm15599 Gm15710 Gm15725 Gm16042 Gm16077 Gm17538 Gm17799 Gm17833 Gm19426 Gm20431 Gm20481 Gm21036 Gm3534 Gm3755 Gm4294 Gm43110 Gm4366 Gm5148 Gm5879 Gm5944 Gm5976
Gm6166 Gm6421 Gm7224 Gm7589 Gm8925 Gm9732 Golm2 Gpc4 Gpr37 Gstt1 H1f10 H2-T13 H2-T27 Hdgfl3 Heatr1 Hmcn1 Hmgcr Hsd17b7 Hspg2 Hyou1 Igf2bp1 Il18r1 Il6 Josd1-ps Kcnq5
Kcns3 Kctd17 Kif21b Kmt2d Krt14 Krt7 Krt80 Ldaf1 Lhfpl4 Lhpp Lifr Lrrc59 Lsm7 Map9 Mdn1 Mef2c Myh10 Mylk2 Nes Nfasc Nme2 Nol10 Nol6 Nova1 Npr1
Nrarp Nt5dc2 Nxpe5 Oas1a Oasl1 Onecut1 Oplah Orm1 Osmr Pde10a Pde4b Pdzrn3 Pgs1 Pik3cd Pkhd1l1 Pla1a Plcg2 Plek2 Plxdc2 Pom121 Ppa1 Pprc1 Pramel40 Prmt1 Prrc2a
Ptprb Pygm Qng1 Rbm20 Rbm8a2 Rcn1 Rcl1 Reg2 Rep15 Rims2 Ripk3 Rnf125 Rpl19-ps11 Rpl3-ps1 Rpl3-ps2 Rpl30-ps3 Rps12-ps5 Rps19-ps9 Rps2-ps5 Rps6-ps1 Rps7 Rtbdn S100a7a Sac3d1 Scara3
Scml4 Serpine2 Sez6l2 Siglec1 Sipa1l2 Slc16a2 Slc38a1 Slpi Snf8 Sort1 Spns3 Sqle Sting1 Sytl4 Tanc2 Tarbp2 Tbc1d30 Tgfbi Tgfbr3 Tlr6 Tm4sf1 Tmem108 Tmem204 Tmem254 Tmprss11a
Tnfsf13b Tpm3-rs7 Trpa1 Trps1 Tuba1c Tubb6 Tubg2 Txn1 Ubash3b Utp20 Utp4 Vgf Vtcn1 Wfdc2 Wnt10a Wnt7b Xntrpc Ywhaq-ps3 Zdhhc15 Zfp1004 Zfp37 Zfp385a Zfp503 Zic2 Zic5
